Organism: Homo sapiens
Source: Enrichr library LINCS L1000 Chem Pert
Set type: genes differentially expressed after treatment with a drug or compound
Resource: https://clue.io/

Up-regulated or higher (89):
ACADL ACAT2 ACRV1 ADAM20 ADAM8 ADPRH AKAP1 ALMS1 AMT AMZ2 AOX1 AP1S1 APMAP APOA1 APOE ARFIP2 ARHGAP11A ARHGAP28 ARHGAP6 ARNT ASS1 ATP2A3 ATP6V0A2 ATXN1 BAHD1
BAP1 BASP1 BCL7B BHMT2 CA12 CA5BP1 CALU CAPRIN2 CD1B CD69 CDC25A CDK1 CEP104 CIB2 CNOT4 COL18A1 COPS7B COPS8 CREBL2 CRYGC CTNNA1 DAG1 DECR1 DHX32 DR1
DUSP1 DYNLL1 EDA ELK1 EPB41L1 ERBB2 ESRRA FAM117A FLII FLNA FLT1 GAPDH GHR GK GOLGA1 GOLGB1 GRK5 GRM8 HNRNPL ITGA8 KLF3 MELK MIF MINDY1 MIR9-1HG
NOTCH1 NPFF PIK3R3 PPIG PPP1R3D PTK2B RETREG2 ST6GALNAC2 STAMBP TMEM259 TNFRSF4 UTP25 WIPI1 ZNF586

Down-regulated or lower (92):
AASDHPPT, ADA, ADD3, ADSL, AKT3, ALG12, AOX1, APEH, APOBEC3G, ARHGAP25, ATP5PD, ATP6V0E1, ATP8B2, ATRAID, ATXN3, BAZ2A, BCR, BHLHE40, BICD2, BLCAP, BPHL, BTNL2, CACYBP, CAD, CD24,
CD247, CD52, CDC25B, CDC45, CEP76, CHIC2, CHRNG, CLCA1, CNOT7, COIL, COPS2, CYTH1, DDX28, DENR, DRD2, DUS1L, DYNC2LI1, EIF3M, EIF4G1, EVI2B, FOXM1, FRMPD4, GAP43, GAPDH, H3C3,
HAX1, HBB, HDAC6, HESX1, HINT1, HSD17B11, ID3, ID4, IER3IP1, IFNGR1, IFT81, IL22RA1, ILK, INTS9, IQGAP1, JPT2, KNL1, LINC01565, MAGOHB, MFNG, MPP3, NAV2, NOSIP, NPRL3, NRCAM,
NUCB2, NUDT21, NUP133, OAZ2, PCLAF, PLK1, PPIE, PPP1CA, PPP2R5B, PRKAG2, SHB, SYNRG, TAPBPL, TBC1D1, UTP25, VCL, WSB1

Gene set: CPC013 SKB 24H-BRD-K64606589-10.0
